Set: LJP009 MCF7 24H-GDC-0879-10
Species: Homo sapiens
Database: Enrichr library LINCS L1000 Chem Pert
Set type: genes differentially expressed after treatment with a drug or compound
Resource: https://clue.io/

Up-regulated or higher (23):
OXA1L, F2RL1, S100P, KIF2C, PIP, MDK, WIPI1, CHGB, MAGEA6, GDF15, NFIL3, SMAD3, LXN, NRIP1, NRCAM, KRT16, SLC1A4, XIST, ROBO1, LRRN3, NEFH, GPR183, MAGEA3

Down-regulated or lower (33):
- TMEM47 (transmembrane protein 47)
- HSPD1 (heat shock protein family D (Hsp60) member 1)
- PCK1 (phosphoenolpyruvate carboxykinase 1)
- PRDX2 (peroxiredoxin 2)
- ACTR2 (actin related protein 2)
- EIF4B (eukaryotic translation initiation factor 4B)
- HEBP1 (heme binding protein 1)
- CD81 (CD81 molecule)
- PDIA3 (protein disulfide isomerase family A member 3)
- CD24 (CD24 molecule)
- CDH1 (cadherin 1)
- PAWR (pro-apoptotic WT1 regulator)
- OAZ2 (ornithine decarboxylase antizyme 2)
- ZW10 (zw10 kinetochore protein)
- PKM (pyruvate kinase M1/2)
- DDX3Y (DEAD-box helicase 3 Y-linked)
- CRELD2 (CRELD disulfide isomerase 2)
- EXOSC4 (exosome component 4)
- CTSH (cathepsin H)
- EPHX1 (epoxide hydrolase 1)
- IGFBP2 (insulin like growth factor binding protein 2)
- LMO4 (LIM domain only 4)
- KIF14 (kinesin family member 14)
- RHOV (ras homolog family member V)
- SPINK1 (serine peptidase inhibitor Kazal type 1)
- F3 (coagulation factor III, tissue factor)
- CRIP2 (cysteine rich protein 2)
- IL7R (interleukin 7 receptor)
- RAD23B (RAD23 nucleotide excision repair protein B)
- SLC35A3 (solute carrier family 35 member A3)
- RBPMS (RNA binding protein, mRNA processing factor)
- ALOX5 (arachidonate 5-lipoxygenase)
- TIMP3 (TIMP metallopeptidase inhibitor 3)
